Organism: Homo sapiens
Source: Harmonizome dataset Tahoe Therapeutics Tahoe 100M Perturbation Atlas
Set type: drug perturbation
Association: gene-drug perturbation associations by differential expression of gene following drug perturbation
Measurement: gene expression by RNA-seq

Increased expression (100):
MYH9, TRIO, PTMA, FAM13A, HILPDA, CD109, HSP90B1, GBE1, SPTBN1, HDGF, SLC5A3, PLOD2, NAMPT, PRELID2, KDM3A, TMSB4X, PPP1R15A, P4HA1, MRPS6, TPM3, HMGB3, HNRNPH1, SRRM2, PRRC2C, OGA,
TNIP1, ESYT2, SOD2, HELZ, BNIP3, NUMA1, XPO1, RAB18, KCNMA1, UBR5, PLIN2, P4HB, NFE2L1, MARCHF6, TPI1, RPL3, BNIP3L, INSIG2, POFUT4, TFG, PLEC, B2M, STC2, HNRNPU, AFDN,
NAP1L1, RNF145, IRAK3, AKAP12, ARGLU1, SEC23A, COPA, YME1L1, ARRDC3, DOCK5, FLNB, FLNA, FAM193B, CALR, RAB8B, AHR, DDIT4, PAG1, HNRNPH3, SMOX, PPP2R2A, CEP250, HNRNPA1, PDIA6, HUWE1,
PPP1CB, SNRNP200, MYOF, RPS2, MKRN1, AHNAK, BIRC3, PRPF8, GOLGA4, H1-4, SYNE2, SFTPA2, NUP58, TNFAIP2, MIS18BP1, RSRC2, ATL2, FMNL2, UGCG, TNKS, NBAS, HYCC1, AKAP10, RAB6A, SUPT5H

Decreased expression (100):
GAPDH PTGS2 CYP1B1 MT2A FTH1 EXT1 FTL VCL OSMR MAP1B NTN4 SYT1 TMSB10 ITGA2 TMEM156 VIM ZC3HAV1 FN1 NRP1 HMGA2 RPLP1 NRG1 CANX ANKRD28 PHLDA1
GLIS3 S100A6 ZSWIM6 HLA-B RAB7A PALLD RAB31 HMGA1 CPEB4 NR3C1 TFPI TBC1D8 ATP2B1 CDH11 DCBLD2 EFNA5 CD44 EGR1 RPS6 ASPH RPL35A NCOA7 NPAS2 MKLN1 NHS
LTBP1 IFI16 FHL2 PELO HSPA5 PITPNC1 LOC102724023 ETV1 NFE2L2 MBD5 SPRED2 CD55 SMURF2 RTN4 FOXP1 TOP1 RASAL2 RPS24 ABCA1 PLCB1 STAT1 BICD1 NRIP1 KCNQ5 VMP1
RABGEF1 UBXN4 RIGI ERO1A RPS16 TXNRD1 WWTR1 PTBP3 IFI27 RPS8 TGFBR2 ITGB5 ARF1 RAB10 RHEB SVIL ATF6 SMAD3 CXCL8 TBL1XR1 RPL12 VPS13B SMYD3 PDLIM5 GLCCI1

Set: Edoxaban (tosylate monohydrate)_SW 900
Edoxaban (tosylate monohydrate) perturbation in SW 900 cell line (Tahoe Therapeutics)
